# BRD-K74430258_-666_HEPG2_6.0_h_10.0_um

Organism: Homo sapiens
Source: Harmonizome dataset LINCS L1000 CMAP Signatures of Differentially Expressed Genes for Small Molecules
Set type: small molecule perturbation
Association: gene-small molecule associations by differential expression of gene following small molecule perturbation
Measurement: gene expression by L1000 assay

Increased expression (64):
CDK17, CHMP4A, UCHL1, MYBL1, ZNF586, CFB, MT1H, RSAD2, LXN, TRIM2, MAP7, HTATIP2, ANPEP, MMP1, MX1, CCND2, CCL8, LUM, IFIT1, HERC5, CD52, TM4SF1, MT1X, H2BC8, MFAP5,
SFN, MSN, HMOX1, MT1M, IFIT3, DKK3, DUSP3, FXR1, MAP3K5, S100A8, MT1G, TXNDC9, ADM, MCTP1, PCK1, MT1E, ENPP1, TXNRD1, CCL2, MANSC1, CD44, AMIGO2, SULF1, PSMD2, IFI44L,
MT1HL1, 1060P11.3, DSP, AZGP1, QPCT, ANXA1, SERPINA1, FTH1, TRD, SCG5, MT1F, CLIC4, SLC2A3, THBS1

Decreased expression (22):
IKZF1 AP2B1 FABP5 VSNL1 PAICS BMP2 TGFBR2 HMGCS1 ANXA6 FGFR4 PLBD1 EZR U2AF1 IL1R2 IGFBP2 TUBB PEG10 SLIT2 PUF60 SMCO4 SPATS2L PTGER4
